Organism: Homo sapiens
Source: Enrichr library LINCS L1000 Chem Pert
Set type: genes differentially expressed after treatment with a drug or compound
Resource: https://clue.io/

Up-regulated or higher (96):
ACTL8 CD84 SH3BP5 MELK MPC2 COL11A1 HEBP1 ALDOB AASS CD40 ELK4 BCORL1 HOMER2 KPNA6 KCND3 ABCA1 ZNF586 CDHR1 SMC1A CCR3 LST1 HLTF ANK1 BTN3A3 REEP5
CEP97 FN1 ADH5 HSPH1 ERLIN1 DICER1 TANK PTK2B KIF18B PHGDH ATP6V1E1 HLF COL10A1 ABCC3 WFDC8 AHNAK CRBN USP14 BLTP1 UTP14A KIF5C CLN5 LOXL1 NSMAF GMPPA
HMOX1 TFDP2 ERAP1 BNC2 PYGL GLUL MAGI1 ARAP2 B3GALT1 ALDH3A1 SLC5A6 APOB CCHCR1 IGHM ALDH3A2 EP300 SYNGR3 KIRREL1 BBS4 MBNL2 FAM149B1 CCR9 CDH3 COPZ2 ACSBG1
METTL4 ABAT CGGBP1 ARF6 CASKIN2 HNRNPH2 CD81 HSP90B1 CREB1 ADCY2 DIPK2B ASXL2 ANKRD12 CLN3 CHD3 EIF2B3 AKR1B1 NOC2L RPAP1 ERGIC3 AK2

Down-regulated or lower (47):
CUL4B, FUBP1, KLK13, ERVMER34-1, UBE2J1, KLK8, DGCR6L, LRPAP1, ARHGAP15, IL13RA1, SPAG7, AGPAT4, L1CAM, NR2E3, RPL28, NRP1, ADD3, PTPRC, DOCK9, ALDH6A1, KCNK5, GALNT10, AGPAT3, ASAH1, L1TD1,
ABR, IGFALS, NPM1, BABAM2, BZW1, HUS1, TOX4, ITPR1, IMPDH1, COL4A3, SGF29, H2BC8, CFAP68, GM2A, DNAH3, GPAA1, BTF3P11, LDAH, IL1R1, PWP1, ASMT, ATP9A

Set: CPC008 HEPG2 6H-ncgc00182382-01-10.0
